MTOR CPC014 VCAP 24H:BRD-K84937637-001-03-2:10
Homo sapiens, KEA3, L1000FWD kinase drug targets library

Content: genes that change under drugs that target the kinase (L1000)

Genes (465):
AARS1, ABAT, ABCC5, ACAA1, ACACB, ACAT1, ADD3, ADGRA2, ADGRL4, AGR2, AHNAK2, AHR, AIFM1, AKAP8L, AKR7A3, AKT1, AKT3, ALB, ALDH2, ALDH9A1, ANK3, ANKRD28, ANP32B, ANXA10, ANXA5,
APEX1, APPL2, AQP3, ARF4, ARID4B, ASAH1, ASNS, ASPN, ATF5, ATG3, ATP1B1, ATP2A3, ATP6AP1, ATP6V1D, BEX1, BIRC3, BPTF, BRD2, BST2, C1QA, C1QB, CA12, CALCRL, CALML5, CANX,
CAPN2, CCDC92, CCL19, CCL2, CCL20, CCND2, CD14, CD163, CD200, CD24, CD36, CD3E, CD46, CD83, CDC25B, CDC42BPA, CDC50B, CDS2, CELSR2, CEP170, CEP350, CERT1, CGRRF1, CHI3L1, CHI3L2,
CILP, CLDN1, CLIC5, CLK4, CLTA, COL10A1, COL11A1, COL14A1, COL3A1, COL5A1, COL6A1, COL6A2, COL8A2, COL9A2, COL9A3, COXFA4, CPB1, CPM, CRABP1, CREB3L2, CRYAB, CSRP2, CST3, CST7, CTSB,
CTSE, CXCL10, CXCL13, CXCL14, CXCL8, CXCL9, CYLD, CYP27A1, CYP2C9, DAPK1, DCN, DCT, DDIT3, DDRGK1, DDX24, DDX47, DDX60, DEFB1, DIPK1A, DKC1, DLD, DLK1, DMD, DPYD, DSC3,
DSG3, DSTN, EBP, EIF2S3, EIF4EBP1, EIF5, EIF5A, EMX2, ENAH, ENC1, ENOPH1, ERMP1, ETNK1, F12, F2RL1, F3, FABP3, FABP4, FABP5, FABP7, FAM107A, FAM117A, FAM13A, FAM8A1, FAR2,
FASTKD5, FCER1G, FCGR2A, FCGRT, FDPS, FMO5, FOXJ3, FOXO3, FRY, FXYD6, G0S2, GADD45B, GAL, GAMT, GAS7, GATA3, GCH1, GEM, GLB1, GOLGA8H, GORASP2, GPRASP1, GREM1, GRN, GSN,
H3-3B, HBB, HBD, HERC5, HLA-DQA1, HLF, HLTF, HMGB3, HMGCS1, HOPX, HOXA5, HSP90B1, HSPA8, HSPB7, IARS1, ICAM1, IDI1, IDS, IFI27, IFI44, IFI44L, IFI6, IFIH1, IFIT1, IFITM1,
IGF2BP3, IGFBP2, IGFBP5, IGHD, IGHMBP2, IKBKE, IL27RA, IL32, IMPA1, IMPDH2, INHBA, INHBB, INSIG1, IRAK1, IRF7, ISG15, ISL1, ITGB5, ITM2A, JAG1, JCHAIN, JMJD6, JUN, KANK2, KAT2B,
KAZN, KDELR2, KHDRBS1, KHDRBS3, KIAA0753, KLF4, KLHL21, KRT13, KRT14, KRT15, KYNU, LAMP1, LAPTM5, LBH, LGALS1, LGR4, LRBA, LSM1, LTB, LY75, LYST, LYVE1, MAGED2, MAPRE2, MARCHF6,
MAVS, MAX, MED13, MFAP5, MGLL, MGP, MLF1, MMP10, MMP9, MNDA, MOXD1, MRPS16, MS4A4A, MSMB, MSMO1, MT1E, MT1M, MTHFD2, MTSS1, MUC16, MUC5B, MX1, MX2, MYBL1, MYC,
MYO6, N4BP2L1, N4BP2L2, NAA16, NBPF10, NECAP1, NEFH, NET1, NFE2L3, NFIB, NPY1R, NRIP1, NRN1, NSDHL, NTS, OAS1, OASL, OBSL1, OPTN, OXTR, PARP2, PBX3, PCCB, PCLAF, PCNA,
PDCD4, PDGFD, PDGFRA, PDGFRL, PDIA4, PDIA6, PDXK, PECAM1, PEG3, PF4, PGK1, PHIP, PHLDA2, PI3, PIGF, PKP4, PLAAT4, PLAGL1, PLEKHA1, PLOD2, PLS3, PLTP, POLR2I, PON3, PPBP,
PPFIBP2, PRG2, PRRC2C, PRSS2, PSAP, PSENEN, PTBP2, PTGDS, PTGER4, PTTG1, PYCARD, QKI, RABGAP1L, REG3A, RELB, RGS16, RGS4, RIGI, RIN2, RIOK3, RNF128, ROBO1, RPN2, RRAS2, RSAD2,
RSRC2, RUFY3, S100P, SAMD4A, SCD, SCUBE2, SCYL3, SEC23B, SELENOP, SERPINA1, SERPINB9, SFTPB, SH3GLB1, SHC1, SIK1, SIRT1, SLA, SLC1A3, SLC1A5, SLC24A3, SLC25A5, SLC26A2, SLC2A10, SLC39A6, SLC7A1,
SLPI, SNRPB, SNRPB2, SORBS1, SOX2, SOX4, SPATS2L, SPDEF, SPIB, SPINK1, SPINK2, SPON1, SRD5A1, SRSF7, SSR3, SSR4, STAT1, STATH, STK38L, STK39, STOML2, STUB1, STX1A, STXBP2, TACSTD2,
TAF2, TAL1, TAX1BP3, TBL1X, TES, TFAP2B, TFRC, TGFBR2, THBS2, TM4SF1, TM4SF4, TM9SF3, TMED10, TMEM131L, TMEM176A, TNFAIP3, TNFRSF12A, TNFSF10, TNS1, TOX, TPD52, TPD52L1, TPM1, TPM4, TRBC1,
TRD, TRIM2, TRIM33, TRMT13, TRPM4, TSPAN12, TSPAN4, TUBB, TUBB2A, TUBB2B, TUSC3, TYMS, TYROBP, UAP1, UBB, UBE2C, UBE3B, UQCRFS1, USP15, USP18, VCAM1, VCL, VCP, VSIG4, VWF,
WASHC4, WEE1, WIPF2, WIPI1, WT1, XBP1, XK, XPO7, YIF1A, YTHDC1, ZBTB11, ZBTB18, ZDHHC4, ZFP36L1, ZNF451
